CPC009 A549 24H-BRD-K15885023-10.0
Homo sapiens, Enrichr library LINCS L1000 Chem Pert

Set type: genes differentially expressed after treatment with a drug or compound
Resource: https://clue.io/

Up-regulated or higher (53):
ABCA6, ACSF2, ADAMTS8, AGL, AK2, ALMS1, ARHGAP22, BMP15, BNIP3, C1orf56, CCNC, CETN3, CHML, CLCNKB, CRHR2, CSNK1A1, DBNDD1, DR1, DSC3, DTNB, DUSP26, EHBP1, EPHA3, FAM234B, HMOX1,
IGHM, IGLV6-57, IL16, IMPG1, ITGA4, ITGA8, ITIH3, KBTBD11, KIRREL1, LEP, MLLT11, NOLC1, NPRL3, NRXN2, PATJ, POU4F2, PPP1R37, PPP6R1, PRMT2, PUM3, RENBP, TAF7L, TDRD3, VCL, WASHC3,
ZSCAN18, ZWILCH, ZXDC

Down-regulated or lower (145):
- AAK1 (AP2 associated kinase 1)
- ABCC6 (ATP binding cassette subfamily C member 6)
- ABCC8 (ATP binding cassette subfamily C member 8)
- ABCG1 (ATP binding cassette subfamily G member 1)
- ABI2 (abl interactor 2)
- ACAP1 (ArfGAP with coiled-coil, ankyrin repeat and PH domains 1)
- ACAT2 (acetyl-CoA acetyltransferase 2)
- ACSL5 (acyl-CoA synthetase long chain family member 5)
- ACTB (actin beta)
- ACTL8 (actin like 8)
- ADAM22 (ADAM metallopeptidase domain 22)
- ADGRB1 (adhesion G protein-coupled receptor B1)
- ADM (adrenomedullin)
- ADSL (adenylosuccinate lyase)
- ADSS2 (adenylosuccinate synthase 2)
- AGK (acylglycerol kinase)
- AGPAT1 (1-acylglycerol-3-phosphate O-acyltransferase 1)
- AHR (aryl hydrocarbon receptor)
- AK2 (adenylate kinase 2)
- ALOX5 (arachidonate 5-lipoxygenase)
- AMIGO2 (adhesion molecule with Ig like domain 2)
- APOE (apolipoprotein E)
- ARHGEF17 (Rho guanine nucleotide exchange factor 17)
- ATP2C1 (ATPase secretory pathway Ca2+ transporting 1)
- ATP6V0E1 (ATPase H+ transporting V0 subunit e1)
- ATP6V1C1 (ATPase H+ transporting V1 subunit C1)
- BAHD1 (bromo adjacent homology domain containing 1)
- BCAN (brevican)
- BEND5 (BEN domain containing 5)
- BHLHE40 (basic helix-loop-helix family member e40)
- BRD3OS (BRD3 opposite strand)
- BTK (Bruton tyrosine kinase)
- BTRC (beta-transducin repeat containing E3 ubiquitin protein ligase)
- BZW1 (basic leucine zipper and W2 domains 1)
- CACNB1 (calcium voltage-gated channel auxiliary subunit beta 1)
- CAMK2A (calcium/calmodulin dependent protein kinase II alpha)
- CASP2 (caspase 2)
- CASP3 (caspase 3)
- CAV1 (caveolin 1)
- CCDC15 (coiled-coil domain containing 15)
- CCHCR1 (coiled-coil alpha-helical rod protein 1)
- CCL5 (C-C motif chemokine ligand 5)
- CD24 (CD24 molecule)
- CD47 (CD47 molecule)
- CDK1 (cyclin dependent kinase 1)
- CGGBP1 (CGG triplet repeat binding protein 1)
- CHRNG (cholinergic receptor nicotinic gamma subunit)
- CLIC4 (CLIC family member 4)
- CLN5 (CLN5 lysosomal BMP synthase)
- CXCR4 (C-X-C motif chemokine receptor 4)
- CYB5B (cytochrome b5 type B)
- CYP2R1 (cytochrome P450 family 2 subfamily R member 1)
- CYP4A11 (cytochrome P450 family 4 subfamily A member 11)
- DAAM2 (dishevelled associated activator of morphogenesis 2)
- DCAF8 (DDB1 and CUL4 associated factor 8)
- DNAJC2 (DnaJ heat shock protein family (Hsp40) member C2)
- DNAJC6 (DnaJ heat shock protein family (Hsp40) member C6)
- DNTTIP2 (deoxynucleotidyltransferase terminal interacting protein 2)
- DOCK6 (dedicator of cytokinesis 6)
- DPM3 (dolichyl-phosphate mannosyltransferase subunit 3, regulatory)
- DYNLL1 (dynein light chain LC8-type 1)
- E2F2 (E2F transcription factor 2)
- EBLN2 (endogenous Bornavirus like nucleoprotein 2)
- EDNRA (endothelin receptor type A)
- EHD3 (EH domain containing 3)
- EHMT1 (euchromatic histone lysine methyltransferase 1)
- EIF4B (eukaryotic translation initiation factor 4B)
- EPM2A (EPM2A glucan phosphatase, laforin)
- EPOR (erythropoietin receptor)
- ERAP1 (endoplasmic reticulum aminopeptidase 1)
- ETF1 (eukaryotic translation termination factor 1)
- EXT2 (exostosin glycosyltransferase 2)
- FDFT1 (farnesyl-diphosphate farnesyltransferase 1)
- FEZ2 (fasciculation and elongation protein zeta 2)
- FGFR2 (fibroblast growth factor receptor 2)
- FMO2 (flavin containing dimethylaniline monoxygenase 2)
- FRZB (frizzled related protein)
- FST (follistatin)
- FSTL3 (follistatin like 3)
- FTSJ1 (FtsJ RNA 2'-O-methyltransferase 1)
- GABRR2 (gamma-aminobutyric acid type A receptor subunit rho2)
- GART (phosphoribosylglycinamide formyltransferase, phosphoribosylglycinamide synthetase, phosphoribosylaminoimidazole synthetase)
- GJD2 (gap junction protein delta 2)
- GNAS (GNAS complex locus)
- GRN (granulin precursor)
- GYG2 (glycogenin 2)
- HFE (homeostatic iron regulator)
- HK1 (hexokinase 1)
- HLF (HLF transcription factor, PAR bZIP family member)
- HLTF (helicase like transcription factor)
- HMBS (hydroxymethylbilane synthase)
- HMGCS1 (3-hydroxy-3-methylglutaryl-CoA synthase 1)
- HNRNPH2 (heterogeneous nuclear ribonucleoprotein H2)
- HS2ST1 (heparan sulfate 2-O-sulfotransferase 1)
- IKBKE (inhibitor of nuclear factor kappa B kinase subunit epsilon)
- IL1B (interleukin 1 beta)
- INPP1 (inositol polyphosphate-1-phosphatase)
- IQGAP1 (IQ motif containing GTPase activating protein 1)
- KHDC4 (KH domain containing 4, pre-mRNA splicing factor)
- LAMA3 (laminin subunit alpha 3)
- LIN7A (lin-7 cell polarity scaffold A)
- LINC00588 (long independently transcribed non-coding RNA 588)
- LMX1B (LIM homeobox transcription factor 1 beta)
- LSR (lipolysis stimulated lipoprotein receptor)
- MAMLD1 (mastermind like domain containing 1)
- MAPKBP1 (mitogen-activated protein kinase binding protein 1)
- MARS1 (methionyl-tRNA synthetase 1)
- MIF (macrophage migration inhibitory factor)
- MISP (mitotic spindle positioning)
- MTCL1 (microtubule crosslinking factor 1)
- NPRL2 (NPR2 like, GATOR1 complex subunit)
- NRCAM (neuronal cell adhesion molecule)
- OSGIN1 (oxidative stress induced growth inhibitor 1)
- PCK2 (phosphoenolpyruvate carboxykinase 2, mitochondrial)
- PLXNA1 (plexin A1)
- POLR1HASP (POLR1H antisense, pseudogene)
- PPIG (peptidylprolyl isomerase G)
- PRB1 (proline rich protein BstNI subfamily 1)
- PSME2 (proteasome activator subunit 2)
- PSME3IP1 (proteasome activator subunit 3 interacting protein 1)
- RAB3GAP1 (RAB3 GTPase activating protein catalytic subunit 1)
- RAC2 (Rac family small GTPase 2)
- RBM15B (RNA binding motif protein 15B)
- REX1BD (required for excision 1-B domain containing)
- RXYLT1 (ribitol xylosyltransferase 1)
- SEC22B (SEC22 homolog B, vesicle trafficking protein)
- STX1A (syntaxin 1A)
- TNFRSF21 (TNF receptor superfamily member 21)
- TPD52L2 (TPD52 like 2)
- VAT1 (vesicle amine transport 1)
- WDR83OS (WD repeat domain 83 opposite strand)
- ZNF783 (zinc finger protein 783)
- ZNF839 (zinc finger protein 839)
- ZNF84 (zinc finger protein 84)
- ZNF93 (zinc finger protein 93)
- ZNHIT1 (zinc finger HIT-type containing 1)
- ZNHIT2 (zinc finger HIT-type containing 2)
- ZNRF4 (zinc and ring finger 4)
- ZP2 (zona pellucida glycoprotein 2)
- ZPBP (zona pellucida binding protein)
- ZRSR2 (zinc finger CCCH-type, RNA binding motif and serine/arginine rich 2)
- ZSCAN12 (zinc finger and SCAN domain containing 12)
- ZSCAN16 (zinc finger and SCAN domain containing 16)
- ZYX (zyxin)
- ZZEF1 (zinc finger ZZ-type and EF-hand domain containing 1)
